Asciminib_Hs 766T
Homo sapiens, Harmonizome dataset Tahoe Therapeutics Tahoe 100M Perturbation Atlas

Asciminib perturbation in Hs 766T cell line (Tahoe Therapeutics)

Set type: drug perturbation
Association: gene-drug perturbation associations by differential expression of gene following drug perturbation
Measurement: gene expression by RNA-seq

Increased expression (100):
- PGK1 (phosphoglycerate kinase 1)
- MYH9 (myosin heavy chain 9)
- TRIO (trio Rho guanine nucleotide exchange factor)
- TMSB4X (thymosin beta 4 X-linked)
- KDM3A (lysine demethylase 3A)
- ANLN (anillin, actin binding protein)
- ABTB2 (ankyrin repeat and BTB domain containing 2)
- OGA (O-GlcNAcase)
- KRT17 (keratin 17)
- MEF2A (myocyte enhancer factor 2A)
- KDM6A (lysine demethylase 6A)
- RBM39 (RNA binding motif protein 39)
- B4GALT5 (beta-1,4-galactosyltransferase 5)
- ENO1 (enolase 1)
- SUCO (SUN domain containing ossification factor)
- ERO1A (endoplasmic reticulum oxidoreductase 1 alpha)
- ITCH (itchy E3 ubiquitin protein ligase)
- ARFGEF2 (ARF guanine nucleotide exchange factor 2)
- HSP90AB1 (heat shock protein 90 alpha family class B member 1)
- RICTOR (RPTOR independent companion of MTOR complex 2)
- SPAG9 (sperm associated antigen 9)
- ARL6IP1 (ARL6 interacting reticulophagy regulator 1)
- SMAD3 (SMAD family member 3)
- MARCHF6 (membrane associated ring-CH-type finger 6)
- KMT2E (lysine methyltransferase 2E (inactive))
- SLC5A3 (solute carrier family 5 member 3)
- YWHAZ (tyrosine 3-monooxygenase/tryptophan 5-monooxygenase activation protein zeta)
- SERINC3 (serine incorporator 3)
- FHIP1A (FHF complex subunit HOOK interacting protein 1A)
- FNDC3B (fibronectin type III domain containing 3B)
- RLF (RLF zinc finger)
- BHLHE40 (basic helix-loop-helix family member e40)
- NUP58 (nucleoporin 58)
- HNRNPA2B1 (heterogeneous nuclear ribonucleoprotein A2/B1)
- DIDO1 (death inducer-obliterator 1)
- SLMAP (sarcolemma associated protein)
- PJA2 (praja ring finger ubiquitin ligase 2)
- ZNF292 (zinc finger protein 292)
- ACSL3 (acyl-CoA synthetase long chain family member 3)
- MATR3 (matrin 3)
- ARRDC3 (arrestin domain containing 3)
- SDC4 (syndecan 4)
- APP (amyloid beta precursor protein)
- XPO1 (exportin 1)
- EIF4A2 (eukaryotic translation initiation factor 4A2)
- ANKRD10 (ankyrin repeat domain 10)
- PICALM (phosphatidylinositol binding clathrin assembly protein)
- USP12 (ubiquitin specific peptidase 12)
- CANX (calnexin)
- USP9X (ubiquitin specific peptidase 9 X-linked)
- TPX2 (TPX2 microtubule nucleation factor)
- BZW1 (basic leucine zipper and W2 domains 1)
- RAD23B (RAD23 nucleotide excision repair protein B)
- KRT6A (keratin 6A)
- FAR1 (fatty acyl-CoA reductase 1)
- HNRNPU (heterogeneous nuclear ribonucleoprotein U)
- TPM3 (tropomyosin 3)
- ADAM17 (ADAM metallopeptidase domain 17)
- PDK3 (pyruvate dehydrogenase kinase 3)
- USP3 (ubiquitin specific peptidase 3)
- HOOK2 (hook microtubule tethering protein 2)
- TM9SF2 (transmembrane 9 superfamily member 2)
- KRT8 (keratin 8)
- RAD21 (RAD21 cohesin complex component)
- CTNNA1 (catenin alpha 1)
- MSN (moesin)
- HERC3 (HECT and RLD domain containing E3 ubiquitin protein ligase 3)
- PTPRJ (protein tyrosine phosphatase receptor type J)
- NAP1L1 (nucleosome assembly protein 1 like 1)
- UBA6 (ubiquitin like modifier activating enzyme 6)
- AHNAK (AHNAK nucleoprotein)
- FUBP1 (far upstream element binding protein 1)
- TM9SF3 (transmembrane 9 superfamily member 3)
- CKAP5 (cytoskeleton associated protein 5)
- GOLGA4 (golgin A4)
- PLEC (plectin)
- IQGAP1 (IQ motif containing GTPase activating protein 1)
- RNF145 (ring finger protein 145)
- COPA (coat protein complex I subunit alpha)
- PALM2AKAP2 (PALM2 and AKAP2 fusion)
- RAB6A (RAB6A, member RAS oncogene family)
- LRRFIP2 (LRR binding FLII interacting protein 2)
- SLK (STE20 like kinase)
- YWHAG (tyrosine 3-monooxygenase/tryptophan 5-monooxygenase activation protein gamma)
- NAMPT (nicotinamide phosphoribosyltransferase)
- NPM1 (nucleophosmin 1)
- PTTG1IP (PTTG1 interacting protein)
- TOP2A (DNA topoisomerase II alpha)
- YWHAQ (tyrosine 3-monooxygenase/tryptophan 5-monooxygenase activation protein theta)
- PDCD6IP (programmed cell death 6 interacting protein)
- GNAI3 (G protein subunit alpha i3)
- TNIP1 (TNFAIP3 interacting protein 1)
- ECT2 (epithelial cell transforming 2)
- CBFA2T2 (CBFA2/RUNX1 partner transcriptional co-repressor 2)
- HELZ (helicase with zinc finger)
- HNRNPR (heterogeneous nuclear ribonucleoprotein R)
- ARID4B (AT-rich interaction domain 4B)
- UBR5 (ubiquitin protein ligase E3 component n-recognin 5)
- ARL8B (ARF like GTPase 8B)
- AFF4 (ALF transcription elongation factor 4)

Decreased expression (100):
- CD55 (CD55 molecule (Cromer blood group))
- IL1RAPL1 (interleukin 1 receptor accessory protein like 1)
- NDRG1 (N-myc downstream regulated 1)
- GAPDH (glyceraldehyde-3-phosphate dehydrogenase)
- TIMP3 (TIMP metallopeptidase inhibitor 3)
- DPYD (dihydropyrimidine dehydrogenase)
- PDE4D (phosphodiesterase 4D)
- TMSB10 (thymosin beta 10)
- FLNB (filamin B)
- RPS6 (ribosomal protein S6)
- HSPG2 (heparan sulfate proteoglycan 2)
- MT2A (metallothionein 2A)
- S100A10 (S100 calcium binding protein A10)
- DDX60L (DExD/H-box 60 like)
- EFNA5 (ephrin A5)
- FOXP1 (forkhead box P1)
- HERC4 (HECT and RLD domain containing E3 ubiquitin protein ligase 4)
- HSP90B1 (heat shock protein 90 beta family member 1)
- MECOM (MDS1 and EVI1 complex locus)
- HMGA2 (high mobility group AT-hook 2)
- ADAMTS6 (ADAM metallopeptidase with thrombospondin type 1 motif 6)
- EGR1 (early growth response 1)
- RABGAP1L (RAB GTPase activating protein 1 like)
- ANO1 (anoctamin 1)
- IFITM3 (interferon induced transmembrane protein 3)
- TPT1 (tumor protein, translationally-controlled 1)
- ZC3HAV1 (zinc finger CCCH-type containing, antiviral 1)
- SH3BGRL3 (SH3 domain binding glutamate rich protein like 3)
- LRRFIP1 (LRR binding FLII interacting protein 1)
- INTS6 (integrator complex subunit 6)
- RAD51B (RAD51 paralog B)
- EXOC4 (exocyst complex component 4)
- RPS8 (ribosomal protein S8)
- SLC35F3 (solute carrier family 35 member F3)
- RPL11 (ribosomal protein L11)
- DOCK5 (dedicator of cytokinesis 5)
- RPLP1 (ribosomal protein lateral stalk subunit P1)
- EPB41L1 (erythrocyte membrane protein band 4.1 like 1)
- CDC42BPA (CDC42 binding protein kinase alpha)
- SULF1 (sulfatase 1)
- OSMR (oncostatin M receptor)
- OXR1 (oxidation resistance 1)
- CMIP (c-Maf inducing protein)
- RPS14 (ribosomal protein S14)
- FTL (ferritin light chain)
- FTH1 (ferritin heavy chain 1)
- S100A6 (S100 calcium binding protein A6)
- CNTNAP3 (contactin associated protein family member 3)
- PHLDB2 (pleckstrin homology like domain family B member 2)
- EIF4G3 (eukaryotic translation initiation factor 4 gamma 3)
- ZCCHC7 (zinc finger CCHC-type containing 7)
- DGKH (diacylglycerol kinase eta)
- MYADM (myeloid associated differentiation marker)
- PRELID2 (PRELI domain containing 2)
- RPS19 (ribosomal protein S19)
- RPS25 (ribosomal protein S25)
- NRIP1 (nuclear receptor interacting protein 1)
- RPL35A (ribosomal protein L35a)
- COL4A5 (collagen type IV alpha 5 chain)
- IGF2 (insulin like growth factor 2)
- RPS21 (ribosomal protein S21)
- GOLGB1 (golgin B1)
- IFITM1 (interferon induced transmembrane protein 1)
- CYB5R3 (cytochrome b5 reductase 3)
- PPDPF (pancreatic progenitor cell differentiation and proliferation factor)
- ERGIC1 (endoplasmic reticulum-golgi intermediate compartment 1)
- ANKRD12 (ankyrin repeat domain 12)
- EIF2S2 (eukaryotic translation initiation factor 2 subunit beta)
- MYO9A (myosin IXA)
- PTPN13 (protein tyrosine phosphatase non-receptor type 13)
- EFNB2 (ephrin B2)
- LAMA5 (laminin subunit alpha 5)
- RAI14 (retinoic acid induced 14)
- ZMYND8 (zinc finger MYND-type containing 8)
- RPL28 (ribosomal protein L28)
- DDX60 (DExD/H-box helicase 60)
- RPLP2 (ribosomal protein lateral stalk subunit P2)
- MARCKS (myristoylated alanine rich protein kinase C substrate)
- N4BP2L2 (NEDD4 binding protein 2 like 2)
- CORO2A (coronin 2A)
- CNRIP1 (cannabinoid receptor interacting protein 1)
- DUSP5 (dual specificity phosphatase 5)
- DKK1 (dickkopf Wnt signaling pathway inhibitor 1)
- EXT1 (exostosin glycosyltransferase 1)
- PRSS23 (serine protease 23)
- EGFR (epidermal growth factor receptor)
- RPL34 (ribosomal protein L34)
- CDK6 (cyclin dependent kinase 6)
- SOX7 (SRY-box transcription factor 7)
- MRPS6 (mitochondrial ribosomal protein S6)
- SMYD3 (SET and MYND domain containing 3)
- RPL8 (ribosomal protein L8)
- AKAP9 (A-kinase anchoring protein 9)
- RPLP0 (ribosomal protein lateral stalk subunit P0)
- RPS27 (ribosomal protein S27)
- RPS12 (ribosomal protein S12)
- IFI16 (interferon gamma inducible protein 16)
- PIBF1 (progesterone immunomodulatory binding factor 1)
- TRIM56 (tripartite motif containing 56)
- RIGI (RNA sensor RIG-I)
